# CPC008 HT29 6H-ncgc00184724-01-10.0

Organism: Homo sapiens
Source: Enrichr library LINCS L1000 Chem Pert
Set type: genes differentially expressed after treatment with a drug or compound
Resource: https://clue.io/

Up-regulated or higher (9):
PTMA, ANKRD2, HESX1, CYP1A2, ADCY2, SIGLEC8, CYP4F11, SPICE1, CETN3

Down-regulated or lower (9):
TAF4, COPS7B, LMO4, ANXA2P2, COPS8, WASHC3, LSM14A, BEX4, ANXA2P1
